# Abiraterone acetate_SHP-77

Organism: Homo sapiens
Source: Harmonizome dataset Tahoe Therapeutics Tahoe 100M Perturbation Atlas
Set type: drug perturbation
Association: gene-drug perturbation associations by differential expression of gene following drug perturbation
Measurement: gene expression by RNA-seq

Abiraterone acetate perturbation in SHP-77 cell line (Tahoe Therapeutics)

Increased expression (100):
ADARB2, VGF, PDE10A, SMOC1, VEGFA, GSE1, GRB10, REV3L, SPOCK1, TMEM255B, SLC6A6, FAT1, RAD51B, WWOX, NCOR2, SCUBE1, NUMA1, IQGAP3, NUP58, FKBP9, RPTOR, RPL3, DPY19L1, MSN, MBNL2,
MPRIP, XPO1, MIDEAS, PFKP, PNN, CCAR2, RIT2, RUNX1T1, PLXNB2, TPM3, RIMBP2, LRP5, UBE2QL1, PLEC, LENG8, INTS1, SFPQ, SRSF5, TSR1, GBE1, RNF20, DPYSL3, AVL9, MAT2A, GRAMD4,
FNIP1, DNAH5, RNASE12, PELP1, CLDND1, IVNS1ABP, RNF144A, ZNF407, BTBD1, VAV2, PARVB, NDUFAF5, ZNRF1, IQSEC1, SF3A1, SEC23B, RNPS1, KLHL2, MSH6, CEMIP, SRSF1, FBXL4, PLCG1, SNX13, CHKA,
KIF16B, EIF4B, MTBP, MARK1, TNKS, ARRDC3, PCDH9, FLNA, ITGAV, ADAM17, BPNT2, FAM91A1, TSHZ1, DYNC2H1, RBM12B, PCMTD2, EIF5, NUP188, ZFYVE16, FADS2, ELK4, KAT7, MINK1, AHR, LRIG1

Decreased expression (100):
- PTMA (prothymosin alpha)
- HSP90AA1 (heat shock protein 90 alpha family class A member 1)
- CALCA (calcitonin related polypeptide alpha)
- GAPDH (glyceraldehyde-3-phosphate dehydrogenase)
- HSPA5 (heat shock protein family A (Hsp70) member 5)
- ENO1 (enolase 1)
- HSP90B1 (heat shock protein 90 beta family member 1)
- FTL (ferritin light chain)
- ACTG1 (actin gamma 1)
- STC1 (stanniocalcin 1)
- RPS6 (ribosomal protein S6)
- PEG10 (paternally expressed 10)
- INHBA (inhibin subunit beta A)
- TOP2A (DNA topoisomerase II alpha)
- SCG2 (secretogranin II)
- RPS8 (ribosomal protein S8)
- NRG1 (neuregulin 1)
- RPLP1 (ribosomal protein lateral stalk subunit P1)
- RPS21 (ribosomal protein S21)
- TENM1 (teneurin transmembrane protein 1)
- RPL8 (ribosomal protein L8)
- CHGA (chromogranin A)
- PGK1 (phosphoglycerate kinase 1)
- GPC6 (glypican 6)
- RPL11 (ribosomal protein L11)
- RPL37A (ribosomal protein L37a)
- NIPBL (NIPBL cohesin loading factor)
- MAP1B (microtubule associated protein 1B)
- RPS3 (ribosomal protein S3)
- PABPC1 (poly(A) binding protein cytoplasmic 1)
- RPS27A (ribosomal protein S27a)
- RPL26 (ribosomal protein L26)
- HSPD1 (heat shock protein family D (Hsp60) member 1)
- S100A9 (S100 calcium binding protein A9)
- PRKDC (protein kinase, DNA-activated, catalytic subunit)
- CNKSR3 (CNKSR family member 3)
- UBB (ubiquitin B)
- YWHAE (tyrosine 3-monooxygenase/tryptophan 5-monooxygenase activation protein epsilon)
- RIMS2 (regulating synaptic membrane exocytosis 2)
- ARL6IP1 (ARL6 interacting reticulophagy regulator 1)
- TPT1 (tumor protein, translationally-controlled 1)
- RAD21 (RAD21 cohesin complex component)
- FUS (FUS DNA/RNA binding protein)
- RPS25 (ribosomal protein S25)
- RPL19 (ribosomal protein L19)
- HNRNPU (heterogeneous nuclear ribonucleoprotein U)
- SYT1 (synaptotagmin 1)
- RPL23 (ribosomal protein L23)
- ASH1L (ASH1 like histone lysine methyltransferase)
- NKAIN2 (sodium/potassium transporting ATPase interacting 2)
- KPNB1 (karyopherin subunit beta 1)
- RPL37 (ribosomal protein L37)
- MT2A (metallothionein 2A)
- CANX (calnexin)
- FNDC3A (fibronectin type III domain containing 3A)
- GNAS (GNAS complex locus)
- IGFBP2 (insulin like growth factor binding protein 2)
- NUCKS1 (nuclear casein kinase and cyclin dependent kinase substrate 1)
- RPS16 (ribosomal protein S16)
- SF3B2 (splicing factor 3b subunit 2)
- EIF4A1 (eukaryotic translation initiation factor 4A1)
- RPL38 (ribosomal protein L38)
- RPL7 (ribosomal protein L7)
- RPL35 (ribosomal protein L35)
- H1-0 (H1.0 linker histone)
- CALM2 (calmodulin 2)
- RPLP0 (ribosomal protein lateral stalk subunit P0)
- CPE (carboxypeptidase E)
- TMSB10 (thymosin beta 10)
- RPS19 (ribosomal protein S19)
- RPL32 (ribosomal protein L32)
- RPL5 (ribosomal protein L5)
- RPL7A (ribosomal protein L7a)
- MKI67 (marker of proliferation Ki-67)
- FGF14 (fibroblast growth factor 14)
- RPL31 (ribosomal protein L31)
- ATP5F1E (ATP synthase F1 subunit epsilon)
- SNAP25 (synaptosome associated protein 25)
- EGR1 (early growth response 1)
- RPL12 (ribosomal protein L12)
- FOXC1 (forkhead box C1)
- TMSB4X (thymosin beta 4 X-linked)
- IGFBP5 (insulin like growth factor binding protein 5)
- SRP72 (signal recognition particle 72)
- RAB2A (RAB2A, member RAS oncogene family)
- PCSK1 (proprotein convertase subtilisin/kexin type 1)
- CHCHD2 (coiled-coil-helix-coiled-coil-helix domain containing 2)
- RPS29 (ribosomal protein S29)
- PSMA7 (proteasome 20S subunit alpha 7)
- PKM (pyruvate kinase M1/2)
- HSP90AB1 (heat shock protein 90 alpha family class B member 1)
- SLC7A2 (solute carrier family 7 member 2)
- RPL30 (ribosomal protein L30)
- RPS5 (ribosomal protein S5)
- IFI6 (interferon alpha inducible protein 6)
- EIF1 (eukaryotic translation initiation factor 1)
- BZW1 (basic leucine zipper and W2 domains 1)
- TXNRD1 (thioredoxin reductase 1)
- TRIO (trio Rho guanine nucleotide exchange factor)
- GRIK1 (glutamate ionotropic receptor kainate type subunit 1)
